doxorubicin homo sapiens gpl570 gse23399 chdir
Homo sapiens, Enrichr library Drug Perturbations from GEO 2014

Study: GSE23399
Set type: genes differentially expressed after treatment with a drug or compound
Resource: http://www.ncbi.nlm.nih.gov/geo/

Up-regulated or higher (84):
- NREP (neuronal regeneration related protein)
- H2AZ1 (H2A.Z variant histone 1)
- COL5A1 (collagen type V alpha 1 chain)
- TNC (tenascin C)
- RPS2 (ribosomal protein S2)
- SDC2 (syndecan 2)
- FHL1 (four and a half LIM domains 1)
- C1orf198 (chromosome 1 open reading frame 198)
- ALDOA (aldolase, fructose-bisphosphate A)
- ACTN1 (actinin alpha 1)
- RPL7A (ribosomal protein L7a)
- ACTB (actin beta)
- MICAL2 (microtubule associated monooxygenase, calponin and LIM domain containing 2)
- DUSP1 (dual specificity phosphatase 1)
- TGFB1I1 (transforming growth factor beta 1 induced transcript 1)
- COL6A3 (collagen type VI alpha 3 chain)
- ATF4 (activating transcription factor 4)
- EGR1 (early growth response 1)
- TAGLN (transgelin)
- RFLNB (refilin B)
- ACTR3 (actin related protein 3)
- CDH11 (cadherin 11)
- RPS16 (ribosomal protein S16)
- MYLK (myosin light chain kinase)
- PTMA (prothymosin alpha)
- NPM1 (nucleophosmin 1)
- PTMAP7 (prothymosin alpha pseudogene 7)
- TSHZ1 (teashirt zinc finger homeobox 1)
- LDHA (lactate dehydrogenase A)
- OXTR (oxytocin receptor)
- TPM2 (tropomyosin 2)
- MXRA7 (matrix remodeling associated 7)
- H3-3B (H3.3 histone B)
- RPL24 (ribosomal protein L24)
- INHBA (inhibin subunit beta A)
- RPL3 (ribosomal protein L3)
- HSPA8 (heat shock protein family A (Hsp70) member 8)
- TPM1 (tropomyosin 1)
- KCTD20 (potassium channel tetramerization domain containing 20)
- TMSB4XP8 (TMSB4X pseudogene 8)
- COL4A2 (collagen type IV alpha 2 chain)
- HSPD1 (heat shock protein family D (Hsp60) member 1)
- EEF2 (eukaryotic translation elongation factor 2)
- LDHB (lactate dehydrogenase B)
- ACTG1 (actin gamma 1)
- CCN2 (cellular communication network factor 2)
- DSTN (destrin, actin depolymerizing factor)
- THBS2 (thrombospondin 2)
- HTRA1 (HtrA serine peptidase 1)
- IGFBP3 (insulin like growth factor binding protein 3)
- COL8A1 (collagen type VIII alpha 1 chain)
- AXL (AXL receptor tyrosine kinase)
- MT2A (metallothionein 2A)
- TUBB6 (tubulin beta 6 class V)
- CALD1 (caldesmon 1)
- FRMD6 (FERM domain containing 6)
- COL11A1 (collagen type XI alpha 1 chain)
- MALAT1 (metastasis associated lung adenocarcinoma transcript 1)
- FAM120A (family with sequence similarity 120 member A)
- RPS28 (ribosomal protein S28)
- SERPINE1 (serpin family E member 1)
- UBC (ubiquitin C)
- IGFBP7 (insulin like growth factor binding protein 7)
- RACK1 (receptor for activated C kinase 1)
- TUBA1C (tubulin alpha 1c)
- RPL17 (ribosomal protein L17)
- RPL35A (ribosomal protein L35a)
- GAPDH (glyceraldehyde-3-phosphate dehydrogenase)
- SLC25A5 (solute carrier family 25 member 5)
- CCN1 (cellular communication network factor 1)
- RPS18 (ribosomal protein S18)
- MORF4L1 (mortality factor 4 like 1)
- PLOD2 (procollagen-lysine,2-oxoglutarate 5-dioxygenase 2)
- PALLD (palladin, cytoskeletal associated protein)
- SRSF3 (serine and arginine rich splicing factor 3)
- ENO1 (enolase 1)
- EDIL3 (EGF like and discoidin domains 3)
- COL4A1 (collagen type IV alpha 1 chain)
- HMGB1 (high mobility group box 1)
- FBN1 (fibrillin 1)
- TIMP3 (TIMP metallopeptidase inhibitor 3)
- EFEMP1 (EGF-like fibulin extracellular matrix protein 1)
- HCG_39912
- POSTN (periostin)
